Silenced gene: H1-1
Species: Homo sapiens
Database: CM4AI KOLF21J CRISPRi Gene Perturbation Atlas, Harmonizome

Up-regulated genes (213):
TMT1A, NLRP6, NUP42, CFAP97D2, FOXA1, LOC124900192, POC1A, OVCH1, OPRK1, MRPS14, ANAPC11, LAMP5, ZSCAN21, CTXND1, ZNF579, CBLN3, EQTN, H4C5, GALNT5, OSGIN1, SMIM8, PLA2G2D, IL12RB1, TSHZ1, FAM221B,
TEX55, ACTR3C, DACT3, CHST7, MAGEB17, GARIN5B, GDF10, TEPSIN, HIPK4, PPP1R3A, PCDHB9, SGPP2, DYNC1I2, BCLAF1, CACNB3, UQCC4, WDFY4, KCNK12, XCL1, EGR2, CARD18, DQX1, DNAJC8, NUTM2B, ADPRH,
SPINT4, KLHL22, CYRIB, CATSPERH, TAF9B, TSGA10IP, SLC22A16, SOSTDC1, SDR42E2, GRTP1, NLRP8, DUXB, IQCJ, NQO2, LRRC61, SH3GL1, GJC2, ZBTB25, SCN10A, EDN3, ADAMTS9, PCDHA3, TLR9, NRSN1, SERPINC1,
LDHAL6A, LRRC15, SMPD1, MT1H, PTGER2, WDR54, SLC6A4, HNF1B, NRAP, CXorf58, SPATS1, PRDM7, LSM10, EIF4E1B, AGO3, GPX8, PADI3, C2orf66, OR51B5, CRLS1, FPR1, TPPP3, ART4, PTGER4, SLC36A2,
CETP, PCDHGA4, CHRND, TIAL1, PXT1, CLIP4, DYNAP, NFATC2, AAAS, INSL6, TRPV6, TESPA1, CHAT, ADTRP, LCT, KLF1, PPP1R27, CYP7A1, NCBP3, GPR21, PRICKLE4, SMIM28, SPIDR, ENTPD8, TAS2R41,
MT1M, PTPRC, LPA, TMEM229B, HIGD2A, IP6K3, NOL12, GJD2, CKM, TMDD1, DLX4, MAP3K7CL, SPEG, TMEM87A, NCR3, GPR87, NR0B1, LY6G6C, MROH2A, LY6G5C, PTP4A1, CD38, SPON1, CMTM2, TEX101,
DLK2, ZBED8L, ADGRB2, RAET1G, TRIM77, CLDN9, ELOA2, ZNF813, SULT2A1, GCKR, GNB4, CHIT1, FAM153A, ZNF57, TUBB6, BPIFC, USP53, TTLL8, HMGN1, ABRAXAS2, PDZD9, S100G, GDF9, SPATA9, LAMB4,
RASL10A, CLEC2A, ITGB7, PRTN3, RNF224, PIP4K2A, IL40, TPTE, ZNF404, SAP18, PLAAT4, NPFF, TEX38, DMAC2L, ZNF596, C1QTNF9, HBM, GMCL2, SECISBP2, TMPPE, OR2A1, VWA7, HAPSTR1, IL1R1, TMEM69,
GP2, ANKRD62, AQP7, RPS9, KBTBD12, CDKN2C, OBSCN, SULT1A2, CD79A, H2BC3, NMUR2, XPC, SMIM38
